Organism: Homo sapiens
Source: Harmonizome dataset NIBR DRUG-seq U2OS MoA Box Gene Expression Profiles
Set type: drug perturbation
Association: gene-drug perturbation associations by differential expression of gene following drug perturbation
Measurement: gene expression by RNA-seq

Increased expression (66):
TIMM8B, LGALS1, UBC, FAU, RPL30, RPS3, RPL35, TMEM258, UXT, RPS19, NDUFA11, RPS5, RPL28, NDUFB11, RPS16, RPS9, RPL10A, C12orf57, RPL13A, DDTL, RNF181, EIF3K, C19orf33, UPP1, NENF,
S100A6, NDUFB7, NME1-NME2, RPL15, RPS14, RACK1, SSR4, PFDN5, RPL18A, TSTD1, JPT1, RPL36, OAZ1, RPL8, NDUFB9, PSMB6, LGALS3, TIMM10, LSM7, BLOC1S1, DPM3, MRPL41, NNMT, PLD6, SIVA1,
RPL11, COX5B, PHPT1, NDUFS6, CENPX, MZT2B, TRMT112, S100A11, SERF2, MRPL13, ZNRD2, RPS18, LAMTOR4, FTL, RBP1, NDUFA2

Decreased expression (1):
EHMT1

Gene list: BB-58-LW82_0.01uM
Dose=0.01uM, 3-Pyridinecarboxylic acid, 1,4-dihydro-2,6-dimethyl-5-nitro-4-(2-(trifluoromethyl)phenyl)-, Methyl ester (Novartis, 2303)
Link: https://pubchem.ncbi.nlm.nih.gov/compound/2303
